# Mebendazole_NCI-H23

Organism: Homo sapiens
Source: Harmonizome dataset Tahoe Therapeutics Tahoe 100M Perturbation Atlas
Set type: drug perturbation
Association: gene-drug perturbation associations by differential expression of gene following drug perturbation
Measurement: gene expression by RNA-seq

Mebendazole perturbation in NCI-H23 cell line (Tahoe Therapeutics)

Increased expression (100):
PTMA, EEF2, MKI67, FTH1, ACTG1, TPM3, TMSB10, EIF3A, HSPA8, NCAPD2, DNAJC5, POLR2A, RPL7A, RRM2, RBM25, RPL19, RPS3, SF3A1, YBX1, KRT18, ZC3H13, MYH9, RPL23, RPL3, CALR,
RPL12, PLEC, STMN1, SNRNP200, RPL4, RPS19, CEP250, EEF1A1, NPM1, YBX3, TPM2, SMAD3, SMC4, RPL26, NFE2L1, RPS17, EIF4B, RPL37A, SRRM2, RPL36, RPL13A, EEF1G, EIF5B, HNRNPA2B1, ERC1,
IQGAP3, SPAG5, TAF15, NUMA1, FLNA, GPX4, SUPT5H, EIF4H, PRRC2C, DDX39B, CHD4, ANP32B, SET, PNN, RPN1, SPTBN1, CENPF, HNRNPU, RPL11, MAGEA4, HNRNPUL1, PABPN1, UBR4, FKBP4, HOOK2,
PPP1CA, NTSR1, MDC1, MAD1L1, TPR, CMIP, ACTN1, ANKRD12, TMSB4X, HNRNPUL2, EHBP1L1, THRAP3, AGPAT1, ARHGEF11, XRCC6, TACC3, TCOF1, HLA-C, HDGF, NCOR2, INCENP, PPME1, DDX23, CEP192, SUPT6H

Decreased expression (100):
GAPDH, HSPA5, PABPC1, ERRFI1, ZCCHC7, TXNRD1, ERO1A, JMJD1C, SLC2A3, RBM39, EML4, PFN1, UBE2H, TANC2, LRPPRC, CAPZA1, IMMP2L, VMP1, PDE4D, PHLDA1, AKAP12, NF1, ASH1L, CAMKMT, USP34,
RPLP0, ITPR2, TAS2R14, RICTOR, BNIP3L, BBX, SBF2, CSDE1, HSP90AB1, SMURF2, TAX1BP1, PCBP2, GPHN, SENP6, SLC38A2, TUBA1B, PHF20, FBXO11, LMAN1, TFG, CD2AP, XPO1, VCL, KMT5B, OSMR,
NOP58, NCOA7, UBC, ZNF207, RBPJ, CCT4, VDAC1, PDIA6, IPO7, NABP1, ENO1, MCL1, MMP12, SYNE2, MON2, MBD5, KLF6, TPM4, EXT1, PITPNC1, RAD51B, KDM2A, EGR1, AKAP9, RPL37,
POTEF, UBE2D3, ITGB1, ARF4, STAT3, RAB1A, PUM1, TWF1, ATP1B3, UBE2V1, ZNF292, NFAT5, NAP1L1, TMEM165, PYGL, CCNL1, ETNK1, ZSWIM6, LIMA1, ARID2, FMNL2, LATS2, BIRC6, TMBIM6, MCTP1
